Camptothecin-5 mg/kg in Saline-Rat-Kidney-1d
Rattus norvegicus, Enrichr library DrugMatrix

Set type: genes differentially expressed in rat or human cells and tissues after a compound
Resource: https://ntp.niehs.nih.gov/drugmatrix/

Up-regulated or higher (253):
Abcb10, Abtb2, Acss2, Acy1, Adora3, Agtrap, Ahcy, Ak4, Akap4, Akr7a3, Ammecr1l, Aqp7, Arhgap11a, Aspa, Atp5f1a, Atp5mc2, Atp5mc3, Atp6ap2, Babam2, Bckdk, Bzw1, C17h6orf62-ps1, C1qc, Canx, Cbx6,
Ccn2, Cd63, Ceacam9, Cfl1, Chd1l, Chd4, Cisd3, Clic4, Cnpy3, Col18a1, Copg1, Copz1, Cotl1, Creld2, Cryab, Crym, Ctsd, Cux1-ps1, Cyp1a1, Cyp4a8, Dao, Dcxr, Dlat, Dnpep, Dpp4,
Dpys, Dusp2, Eci3, Egf, Ehd4, Ephx2, Eps8, Ermp1, Espn, Etnk1, Fbxl14, Fbxw5, Fkbp5, Fmo3, Fst, G3bp2, Gal, Gc, Gclm, Get4, Gga3, Ggh, Ghdc, Glod5, Gnb1,
Gpat4, Gpha2, Gpx2, Hal, Herpud1, HIST1H4B, Hnrnpm, Hrk, Hs1bp3, Hspa5, Hspa8, Il2rb, Immt, Inhbe, Inmt, Inpp5b, Ipmk, Kcna2, Kdm5b, Kiaa1191, Klf9, Pnp, Klra5, Lage3, Larp4b,
Lmcd1, LOC302085, Lrpap1, Lyplal1, Macroh2a1, Maf, Map4k3, Med1, Med20, Mgat1, Mme, Mmp2, Mpp1, Mrps5, Mtus1, Muc17, Myh9, Myo9a, Ndrg1, Nedd4l, Nlgn2, Nptxr, Nr1h2, Nr2f2, Nr2f6,
Nrep, Nt5e, Olr1, Oxa1l, P4hb, Pabir1, Pacc1, Pah, Pbld1, Pde2a, Pdk2, Pdlim5, Pecr, Perp, Pfdn1, Pgap6, Plbd2, Plcg1, Plekhb2, Pmpca, Popdc2, Ppfia4, Ppp2r2d, Prc1, Prkar2a,
Psat1, Psmd11, Psmd2, Ptgr2, Ptpa, Ptprj, Pyroxd2, Rab11fip5, Rab17, Rab5if, Rad23b, Raly, Rb1, Rbbp7, Rdh16, Resf1, RGD1561117, RGD1564906, Rin2, Rnf19a, Rnls, Rpl6, Rps10, Rps8, Rrp7a,
Rtl8a, S100b, Samm50, Sap30bp, Scn4a, Sdcbp, Selenop, Sema6d, Serpini2, Sert1, Sfpq, Sgta, Shmt2, Slc19a1, Slc25a10, Slc25a30, Slc25a45, Slc37a4, Slc38a2, Slc39a8, Slc3a1, Slc6a18, Slc7a12, Slco1a1, Slk,
Slpi, Smad5, Smndc1, Smpd1, Snw1, Snx3, Spcs3, Spp1, Spp2, Sppl2a, Spsb1, Sptbn1, Srrm2, Stard7, Stat3, Stk10, Stk38, Stmn1, Stmp1, Sult1a1, Sumo3, Sypl1, Tacr1, Tbc1d14, Tff3,
Tln2, Tmbim6, Tmem222, Tmem252, Tmem39b, Tnfrsf11b, Tnfsf12, Tns1, Tpcn1, Trak1, Trim28, Tsc22d1, Tsc22d3, Tsku, Tuba1b, Tubb4b, Ubl3, UGT1A6, Umod, Upb1, Uqcrc2, Uso1, Vdr, Vps51, Wdfy1,
Wdr1, Wsb2, Xylb

Down-regulated or lower (347):
Vps29, Mgmt, Mcee, Snrnp27, Fos, Rnf5, Lhpp, Glul, Uqcrh, Eef1b2, Tmem176a, Capn1, Commd6, Fxyd2, Rpl10a, Rpl12, Mesd, Fahd2a, Cisd1, Ttc1, Cryz, Acadvl, Mrpl9, Araf, Ndufv2,
Grhpr, Mat2b, Cox7b, Pank4, Flna, Ndfip1, Chchd3, Fabp4, Rps15, Bola1, Tceal9, Ren, Hspe1, Fmc1, Mrpl32, Srp72, Rps3a, Tm9sf2, Baz1b, Atp6v0b, Sdhd, Rbpms2, Eif4e, RT1-Da, Nid2,
Tyrobp, Gpx3, Cox5a, Ezr, Cmbl, Snrpb, Acaa2, Plaat3, Cyb5a, Fasn, Pals1, Tmem97, Thnsl2, Psmd6, Fh, Nsa2, Hao2, Cxcl12, Nipsnap1, Ivd, Cxxc5, Cyp2e1, Pcca, Mpc1, Osbpl9,
Depp1, Dusp7, Ndufs7, Atp6v1c1, Tspan3, Rheb, Txnip, Lyz2, Fcf1, Dnaja2, Ybx1, Aif1, Acot9, Vim, Rpsa, Psme1, Cidea, Gss, Srsf5, Ran, Eif3g, Hspa4, Wfdc2, Nlrp6, Cops9,
Igfbp5, Alas2, Bckdhb, Pnpla2, Iah1, Use1, Ppp1cb, Chmp5, Sod1, Urod, Tmt1a, Dpp7, Rpl23, Rnasek, Atp5f1d, Mrpl41, Prodh2, Anpep, Cltrn, Nat8f3, Csde1, Rps11, Itm2c, Pcbp1, Cycs,
Zfp36l1, Dcn, Psma5, Cx3cl1, Fuom, Washc3, Hprt1, Atp5po, Rarres2, Apoo, Timm10, Sfrp2, Lrp2, Tmem14c, Ndufa10l1, Pfdn5, Amfr, Trappc2l, Scp2, Fundc1, Comt, Zfp354a, Kgd4, Rps6, Calm2,
Fn3k, Tmem50a, Cdipt, Selenoh, Zfp36, Selenow, Swi5, Gchfr, Mif, Adamts1, Pitpnb, Fahd1, Slc40a1, Tagln2, Atp5pb, Bend5, Scoc, Prdx2, G6pc1, Gdi2, Galnt11, Rpl21, Hexa, Rps17, Ldha,
Tle5, Ier2, Slc7a9, Tagln, Lamp1, Pck1, Coa5, Nit1, Sparc, B3galnt1, Macrod1, Sdf4, Ccl6, Cops4, Uqcc2, Hadhb, Jun, Ca2, Hibadh, Phpt1, Vegfa, Cpt1a, Myh11, Fads1, Btg2,
Ca3, Tbca, Acsl4, Akr1a1, Lias, Rpl35a, Ugdh, Acyp1, Anxa1, Rgs2, Egfl8, Decr1, Arf4, Klc4, Bpnt1, Tmem150a, Cox8b, Pgrmc1, Rpl10, Fbp1, Msrb1, Marchf6, Apoe, Ddx6, Slc25a3,
Ndufb5, Pkig, Psmb3, Adi1, Bsg, Nudt16, Glyatl2, Pccb, Ndufa5, Slc22a12, Ctsh, Nme2, Manba, Ddc, Luc7l2, G0s2, Calb1, Ccdc126, S100a16, Ap2m1, Bdh2, Agxt2, Pgam1, Creg1, Acsm2,
Ucp1, Mrpl43, Clp1, Rida, Ldhb, Tmem256, Snrpel1, Gnpnat1, Cd74, Sult1c2a, Rpl32, Mrps7, Tpm2, Sdhb, Nr1h4, Enpep, Msl3, Polr2i, Lactb2, Cdc42, Mrpl15, Acp5, Rpl39, Grpel1, Mmp14,
Coro1b, C1qbp, Vdac2, Krt7, Mrps35, Rbis, Aoc3, Tfam, H1f0, Hadh, Cbs, Ptcd3, Nedd8, Atp6v0e2, Fbln5, Tcp1, Aldh6a1, Mrpl28, Nnat, Atp6v1f, Coprs, Sec11a, Acat1, Fmo1, Pts,
Lamtor2, Plpbp, Mdh2, Auh, Yipf5, Mrps25, Ppp2cb, Odc1, Sub1, LOC690109, Psma1, Tpt1, Ndufb11, Pacsin2, Ndufs2, Rexo4, Acaa1b, Sar1b, Atp1b1, Ankrd10, Alad, Ccdc47, Atp5f1c, Mtarc2, Lamtor4,
Igfbp3, Ctsl, S100a1, Ppp1cc, Ndufb7, Ndufb8, Tmem80, Etfb, Dgat2, Gnai3, Cox7a2l, Retsat, Gadd45a, Rps20, Puf60, Rbp1, Rack1, Osgin1, Id3, Rufy3, Gsta3, Klk1b3
